Organism: Homo sapiens
Source: Harmonizome dataset LINCS L1000 CMAP Signatures of Differentially Expressed Genes for Small Molecules
Set type: small molecule perturbation
Association: gene-small molecule associations by differential expression of gene following small molecule perturbation
Measurement: gene expression by L1000 assay

Increased expression (138):
- HSPA2 (heat shock protein family A (Hsp70) member 2)
- RGS16 (regulator of G protein signaling 16)
- TWIST1 (twist family bHLH transcription factor 1)
- HMOX1 (heme oxygenase 1)
- TPBG (trophoblast glycoprotein)
- IGFBP5 (insulin like growth factor binding protein 5)
- PADI2 (peptidyl arginine deiminase 2)
- S100A8 (S100 calcium binding protein A8)
- SPINT1 (serine peptidase inhibitor, Kunitz type 1)
- SEMA5A (semaphorin 5A)
- RPA2 (replication protein A2)
- FOSB (FosB proto-oncogene, AP-1 transcription factor subunit)
- DSP (desmoplakin)
- CLU (clusterin)
- FTH1 (ferritin heavy chain 1)
- TEK (TEK receptor tyrosine kinase)
- PEG3 (paternally expressed 3)
- JUN (Jun proto-oncogene, AP-1 transcription factor subunit)
- IDO1 (indoleamine 2,3-dioxygenase 1)
- OLFML3 (olfactomedin like 3)
- JUP (junction plakoglobin)
- IER5 (immediate early response 5)
- MFAP5 (microfibril associated protein 5)
- DNAJB1 (DnaJ heat shock protein family (Hsp40) member B1)
- MMP1 (matrix metallopeptidase 1)
- AEBP1 (AE binding protein 1)
- KLF4 (KLF transcription factor 4)
- F3 (coagulation factor III, tissue factor)
- CHAC1 (ChaC glutathione specific gamma-glutamylcyclotransferase 1)
- RUBCNL (rubicon like autophagy enhancer)
- IQGAP1 (IQ motif containing GTPase activating protein 1)
- GPRASP1 (G protein-coupled receptor associated sorting protein 1)
- SERPINA1 (serpin family A member 1)
- NUPR1 (nuclear protein 1, transcriptional regulator)
- IL1R1 (interleukin 1 receptor type 1)
- BIK (BCL2 interacting killer)
- KCNJ2 (potassium inwardly rectifying channel subfamily J member 2)
- SQOR (sulfide quinone oxidoreductase)
- BTG3 (BTG anti-proliferation factor 3)
- C1orf115 (chromosome 1 open reading frame 115)
- HSPA1A (heat shock protein family A (Hsp70) member 1A)
- TSPAN7 (tetraspanin 7)
- H2AC8 (H2A clustered histone 8)
- CXCL11 (C-X-C motif chemokine ligand 11)
- ITM2A (integral membrane protein 2A)
- SLC2A3 (solute carrier family 2 member 3)
- SCGB2A1 (secretoglobin family 2A member 1)
- FOLR1 (folate receptor alpha)
- PCK1 (phosphoenolpyruvate carboxykinase 1)
- TFF3 (trefoil factor 3)
- SULF1 (sulfatase 1)
- ZFP36 (ZFP36 zinc finger CCCH-type)
- TP53BP2 (tumor protein p53 binding protein 2)
- GBP1 (guanylate binding protein 1)
- SEMA3C (semaphorin 3C)
- CXCL10 (C-X-C motif chemokine ligand 10)
- GAS6 (growth arrest specific 6)
- FGFR2 (fibroblast growth factor receptor 2)
- MMP12 (matrix metallopeptidase 12)
- EGLN3 (egl-9 family hypoxia inducible factor 3)
- CLDN7 (claudin 7)
- ACKR3 (atypical chemokine receptor 3)
- RGCC (regulator of cell cycle)
- EGR1 (early growth response 1)
- KLHL24 (kelch like family member 24)
- SLC1A3 (solute carrier family 1 member 3)
- KLK10 (kallikrein related peptidase 10)
- AUTS2 (activator of transcription and developmental regulator AUTS2)
- PDGFRA (platelet derived growth factor receptor alpha)
- CXCL2 (C-X-C motif chemokine ligand 2)
- PBX1 (PBX homeobox 1)
- KRT20 (keratin 20)
- FAM107A (family with sequence similarity 107 member A)
- TNNT1 (troponin T1, slow skeletal type)
- MMP3 (matrix metallopeptidase 3)
- CCN1 (cellular communication network factor 1)
- BAG3 (BAG cochaperone 3)
- HSPA6 (heat shock protein family A (Hsp70) member 6)
- FCGBP (Fc gamma binding protein)
- SCGB1D2 (secretoglobin family 1D member 2)
- SPINK4 (serine peptidase inhibitor Kazal type 4)
- HEPH (hephaestin)
- STXBP6 (syntaxin binding protein 6)
- SLC27A2 (solute carrier family 27 member 2)
- ADAMDEC1 (ADAM like decysin 1)
- 1060P11.3
- SFN (stratifin)
- FABP1 (fatty acid binding protein 1)
- CEACAM5 (CEA cell adhesion molecule 5)
- NTRK2 (neurotrophic receptor tyrosine kinase 2)
- CLC (Charcot-Leyden crystal galectin)
- CLIC5 (CLIC family member 5)
- STC1 (stanniocalcin 1)
- ADIRF (adipogenesis regulatory factor)
- DEFA5 (defensin alpha 5)
- GSE1 (Gse1 coiled-coil protein)
- EIF5A (eukaryotic translation initiation factor 5A)
- GPNMB (glycoprotein nmb)
- GSN (gelsolin)
- CLCA1 (chloride channel accessory 1)
- KRT23 (keratin 23)
- CLDN3 (claudin 3)
- MUC2 (mucin 2, oligomeric mucus/gel-forming)
- SFRP4 (secreted frizzled related protein 4)
- PTPRC (protein tyrosine phosphatase receptor type C)
- FOS (Fos proto-oncogene, AP-1 transcription factor subunit)
- ZG16 (zymogen granule protein 16)
- PPP1R15A (protein phosphatase 1 regulatory subunit 15A)
- HLA-DQA1 (major histocompatibility complex, class II, DQ alpha 1)
- TOX (thymocyte selection associated high mobility group box)
- H4C3 (H4 clustered histone 3)
- DCN (decorin)
- H1-2 (H1.2 linker histone, cluster member)
- EFHD1 (EF-hand domain family member D1)
- CFD (complement factor D)
- ESRP1 (epithelial splicing regulatory protein 1)
- PLS3 (plastin 3)
- JUNB (JunB proto-oncogene, AP-1 transcription factor subunit)
- FXYD6 (FXYD domain containing ion transport regulator 6)
- JAM2 (junctional adhesion molecule 2)
- CHI3L1 (chitinase 3 like 1)
- PTGER4 (prostaglandin E receptor 4)
- CXCL8 (C-X-C motif chemokine ligand 8)
- CCN5 (cellular communication network factor 5)
- ADM (adrenomedullin)
- GLUL (glutamate-ammonia ligase)
- NRCAM (neuronal cell adhesion molecule)
- ASS1 (argininosuccinate synthase 1)
- ATP2A3 (ATPase sarcoplasmic/endoplasmic reticulum Ca2+ transporting 3)
- TMSB15A (thymosin beta 15A)
- SOCS2 (suppressor of cytokine signaling 2)
- CCL20 (C-C motif chemokine ligand 20)
- GADD45B (growth arrest and DNA damage inducible beta)
- ATF3 (activating transcription factor 3)
- VEGFA (vascular endothelial growth factor A)
- H2BC8 (H2B clustered histone 8)
- KRT19 (keratin 19)
- CDC50B (cell division cycle 50 P4-ATPase accessory subunit B)

Decreased expression (61):
LAMC1, TM9SF2, TNC, TARBP1, SRGN, UQCC1, RHOA, TCN1, TOP1, TMX4, HLA-DPB1, NUP85, MARCKS, CDKN1B, NME4, YME1L1, LYPLA1, EIF3B, TESC, ATP1B1, PRSS23, TM4SF1, RRAS2, ERBB3, LGALS1,
CMTM6, IPO5, HLA-DPA1, TFPI2, MIA, TGM2, GPX1, HLA-DRA, CLCN3, NREP, RAD23B, TRAPPC3, BCL2L1, SPARC, CLTC, POLR2L, ZNF185, NPY, CD74, CDC42, VCAN, EXOSC4, HLA-DRB1, HBD, EIF4E,
BST2, SEPTIN9, FXYD2, SEC24A, IGFBP4, MTDH, IER3, CD59, IGFBP1, UBE2E1, ICMT

Gene list: BRD-A72180425_2-[(chloroacetyl)(4-methoxyphenyl)amino]-N-(2-phenylethyl)-2-thien-2-ylacetamide_A375_6.0_h_10.0_um
